Gene list: EDNRB
Species: Homo sapiens
Database: Harmonizome dataset LINCS L1000 CMAP CRISPR Knockout Consensus Signatures
Description: endothelin receptor type B. The protein encoded by this gene is a G protein-coupled receptor which activates a phosphatidylinositol-calcium second messenger system. Its ligand, endothelin, consists of a family of three potent vasoactive peptides: ET1, ET2, and ET3. Studies suggest that the multigenic disorder, Hirschsprung disease type 2, is due to mutations in the endothelin receptor type B gene. Alternatively spliced transcript variants encoding different isoforms have been found for this gene. [provided by RefSeq, Jan 2011] (NCBI Entrez Gene Database, 1910)
Link: https://ncbi.nlm.nih.gov/gene/1910
Set type: gene perturbation
Association: gene-gene associations by differential expression of gene A following perturbation of gene B
Measurement: gene expression by L1000 assay

Increased expression (249):
CXCL9 GNA11 RPS4Y1 NXN PDGFC CHKB PAFAH1B1 TGFB1 AKR7A2 VCAM1 PMM2 TNNT1 FGFR3 RPA3 PRDX2 SLC6A8 RTN2 SELENOP HERPUD1 CRIP2 IDO1 PHACTR2 EMP3 SLC37A4 KRT18
FASN DNAJA3 SUB1 AURKB AKR7A3 LOXL1 PER3 LRRC17 TBC1D9 MMP2 ITGAE PKM JCHAIN RXRA TMSB15A ORC1 CD40 KANK2 LGR4 TPSAB1 MFAP2 MTA1 APOBEC3G CNN3 TK1
PLOD2 RANBP1 DCXR RERE VPS72 GLS SEPTIN10 GPX3 MN1 PDLIM7 TMEM126B RCAN2 GAMT LSS LIMA1 ELN TMEM106C TMEM158 CHMP6 TRMT5 CERK TIMP3 GNG10 MAD2L1 AKR1B1
SCARB1 TMEM165 APOB DLK1 CPB1 PCK1 ABCB6 ASPN GSTM3 SREBF1 THOC6 RAPSN PDE4A GOLM1 PMF1 OGFOD3 TXNDC9 BIRC5 PI4KA RBX1 UAP1 LMNB2 CXCL10 BNIP3 SOCS1
PFN2 ARG2 NPM3 CDC20 SLIT2 CPE LDOC1 CENPU TENT4A COMP DEAF1 RPS6KA5 MEIS2 CCDC92 RARRES2 NIT1 MDFIC SNRPB KCTD14 TNNI2 KDM5D RACGAP1 PAXIP1 CRLF1 AKT1
CD320 INPP5A NINJ2 ABHD17A FST ZBTB18 DPM3 SMTN PTP4A3 NADK LRRC40 IL10RA INSIG1 MAEA THAP12 DCK SDF4 FBXO3 FNDC3A SOWAHC PSMB3 BAD BCAT2 ANKRD10 CXCL13
ENPP2 LRRC15 RAB20 METTL22 NFIC ACTN1 PMP22 COL5A1 HPN GSTA1 DNMT3B ACAT2 SEC23A ADAM9 ITGB3BP THAP7 SLC25A1 SLC2A4RG CLEC10A FUCA1 PCSK6 EIF3B MTCL1 RAD51AP1 INTS1
PLXNC1 NUSAP1 ALDH4A1 RPA1 FBXO5 IMPA2 HIC2 PDLIM3 ZZEF1 AHDC1 RAB38 PRKCZ NYNRIN HMGN2 CAMKK2 EHD2 ESPL1 FOXM1 FASTKD3 MAN2A1 ADAMDEC1 SGSM2 CBX6 DYNLT1 ARPP19
SOCS5 TMT1A TSPAN12 PDPK1 ASPH TMED7 SLC7A8 EIF1AY PDE10A LSM7 ANPEP SH3BGRL TGFB1I1 REEP1 DNAJC15 BTBD2 MGRN1 FZD2 PEG10 SLBP RTL8C CENPM SETMAR TRIM13 SDC4
MRPL12 APOC3 NHERF1 SPART COPS4 FBLN1 NBL1 LGALS2 GPR88 SLCO4A1 AMH TIMM22 KRT19 WTAP MCM5 SKIC2 CAMK1 PPAT TNFRSF25 CLU FAM3C NAPA KIF1B CXCL11

Decreased expression (250):
CHAC1, CXCL8, KLK10, ANXA1, LAMP3, SERPINB5, CXCL5, IFI27, HSPA1A, AQP3, CSTA, XIC, DKK1, MX1, NEBL, TRIM29, MAL, S100A7, ATF3, CDKN1A, FABP5, KLK11, CEMIP, GPM6B, ALCAM,
RCAN1, TNFAIP3, CXCL1, SPRR3, CYP4B1, PI3, S100P, EGR1, OPHN1, KRT14, SLC39A8, LCN2, ABLIM1, TCIM, IFI6, HSPD1, S100A8, NRN1, ZMAT3, SERPINB2, IL1RN, RARRES1, ISG20, EIF2S3, DDX11,
GPRC5A, AREG, PCDH9, ALDH3B1, CXADR, FABP7, KYNU, CEACAM5, PERP, FCGBP, HSPB1, CDC42SE1, SLPI, HSP90AA1, TSPAN8, OAS2, PRKCQ, TCF7, ALDH5A1, PELI1, CRYAB, RELB, OAS3, GABRP, KLK6,
SEMA5A, HSPA2, TFPI2, KRT5, HERC6, HSPA8, BMP7, LCK, NT5E, SCEL, RGCC, ROBO1, SLC1A1, BTG1, ELF1, DSG3, RNASET2, SELE, SLC6A14, TUBB2A, ADAMTS1, CX3CR1, IRS2, PEBP1, SPRR1B,
LMCD1, ADD3, KLHL24, MYO1B, TCN1, LY6D, KRT6A, MKNK2, CLTB, LAMC2, APOD, ERAP2, DEFB1, SLC12A2, ESRP1, ASS1, SCD5, BCL3, ACTA2, CALB1, PDE4B, NTRK2, LMO2, FOSB, IER5,
KLF4, ATP1B3, COBL, EMP1, CDH1, SOX10, SLC2A3, FLRT3, KLK8, MYO1C, TSPYL5, CCN2, ARHGEF6, EGR3, SERINC5, SELL, LPXN, MSLN, CORO1A, TYRP1, SPRR2B, MFAP3L, AZIN1, CST1, KRT13,
HLA-DRA, EIF5, CD93, HMGA1, NUDT9, SAT1, PMAIP1, TENT5A, ALDH1A3, RBMS1, NCALD, NRCAM, BHLHE41, ZFP36, SLC18A1, ID4, MMP7, TRIM16, HEY1, EIF6, IL1B, TRIM22, ZIC1, SYBU, DNAJA1,
ASCL1, HSPH1, FABP4, ABHD5, EDNRB, TUBB2B, XPO7, FXR1, PTHLH, B4GALT4, CFI, CXCL2, DAAM1, IL2RG, ANO1, LRP4, DDB2, OXA1L, CDH2, CD1A, PAMR1, FAM107A, ADAM10, TAP1, GLDC,
SWAP70, PSMB8, NMRK1, RFTN1, PLPPR4, CXCL3, AKIRIN1, HSPA5, OXTR, KRT15, SAMD9, NFKBIA, RAB11FIP1, HIGD2A, KLK13, SNHG32, PSAT1, ELF3, TFRC, RFC5, EIF5A, ISG15, PABPC4, FGFR1, KLK7,
SRPX2, SERINC3, MMP3, FOLR1, DHRS3, GATA6, MMP12, GYPC, MBD2, RELN, OAS1, HOMER1, LCP1, RBM34, CNTN1, ST8SIA1, LGALS9, IFIT1, PMP2, TSPAN3, LXN, EHD3, AKAP12, NEDD9, PTGES
